Organism: Homo sapiens
Source: Enrichr library L1000 Kinase and GPCR Perturbations
Set type: genes differentially expressed after knockdown, knockout, mutation or overexpression of the named gene
Resource: https://clue.io/

Up-regulated or higher (300):
ABO, ACAN, ACR, ACTA1, ACVR1B, ADCY10, ADD2, ADTRP, AFP, AGL, AGRP, ALDH1L1, ALX4, ANGPT4, ANXA2P1, AP3D1, AP4S1, ARHGEF12, ARHGEF38, ATG5, AVPR1A, AZGP1P1, BBS9, BIN2, BLZF1,
BRSK2, BTBD7, CACNA1G, CACNA2D1, CAMSAP2, CARTPT, CASS4, CBY1, CCDC57, CCNP, CDK2AP2, CDKL3, CERK, CFAP70, CHST4, CIITA, CIRSR, CNOT4, CNOT6, CNTN5, COQ8A, CPAP, CPSF4, CRYZL1, CSF2,
CSPP1, CUL7, CUL9, CWF19L1, CYP2A7P1, CYSLTR2, DCX, DDO, DESI1, DHDDS, DNAH6, DNAJC28, DNAL4, DPYSL4, EDC3, EEA1, EFCAB14, EIF4EBP2, ELAC2, ELL2, ELP6, EPM2A, ERAP1, ESS2, EVI5,
EXO5, FAM149B1, FBXL12, FBXL18, FBXO21, FBXW10B, FIP1L1, FLT3, FLT4, FN3K, FOXJ2, GAB2, GBX1, GHRHR, GLI2, GLMN, GPATCH2L, GPLD1, GPR27, GPR31, GPR50, GPR75, GTPBP1, GUCY1A2, H2BC15,
H6PD, HCN4, HECW1, HES2, HFE, HMBS, HMGCR, HOXA3, HRH3, HSPG2, HTR5A, IFT38, IFT54, IGF2BP2, IL22, IL26, ILRUN, IRS1, IRX5, ITSN2, JRKL, KCNH1, KCNJ14, KCNJ8, KCNN3,
KIAA0753, KIAA1654, KLHDC3, KLHL21, KLHL22, LATS1, LGALS8, LINC01558, LMX1B, LOC100130741, LOC100131298, LOC100131510, LOC157627, LRRN2, LUZP1, LY6G6D, MAGOH2P, MAP1A, MAPK8, MATN1, MC5R, MED20, MMP1, MRAS, MRPL40,
MRPS18A, MTFR1, MTMR12, MTRF1, MVK, MYCNOS, MYF6, MYH15, MYH3, MYO1C, N4BP1, NABP1, NCOA1, NLGN4Y, NMT1, NR3C1, NR6A1, NRAS, NTSR2, NXPE4, OBSCN, OR1F2P, OR2J2, OR3A1, P2RX1,
P2RY4, PACC1, PACS1, PAFAH2, PAGE4, PCNX2, PDE6B, PGBD5, PI4KA, PLA2G12A, PLA2G2F, PLEKHA8P1, PLEKHG3, PLXND1, POM121L2, POM121L9P, POPDC2, POTEKP, POU4F3, POU6F2, PPARA, PRDM10, PROP1, PRPSAP2, PRY,
PSG1, PSG4, PSME3IP1, PTPRO, PTPRT, R3HCC1L, RASAL2, RASSF4, RBM8A, RGS11, RHBDL1, RHPN1-AS1, RIGI, RIMS2, RNF39, RRAS, RRP12, RTL10, RUNDC3A, RUNX1, RUSC2, RXFP3, RYR2, SCAMP5, SCFD1,
SCN2A, SCRN3, SEPTIN4, SIK2, SLC2A11, SLFN12, SNAPC4, SNX27, SPACA1, SPIN2A, SRR, ST8SIA5, STK38, STRN3, SUPT7L, TAAR5, TACR3, TAF13, TAF5L, TAX1BP1, TBX1, TBX5, TCFL5, TESPA1, TEX28,
THAP7, THRA, TMEM53, TOX4, TRAPPC6A, TRIM23, TRIP11, TSHZ2, TSPY1, TSSK1B, TTC23, TUB, TXNIP, TXNRD1, UBE2L3, UBR2, UCP1, ULK1, USP46, UTS2, UVRAG, VCPIP1, VENTXP1, VIPR2, VPS37A,
VPS45, VPS53, VPS54, WNT3, WSCD2, XIAP, YIPF3, YY2, ZCWPW1, ZFTRAF1, ZIM2, ZMAT5, ZMYM5, ZNF221, ZNF224, ZNF225, ZNF254, ZNF322P1, ZNF394, ZNF480, ZNF549, ZNF614, ZNF7, ZNF749, ZNF79

Down-regulated or lower (300):
ABCB8, CLASP2, KRABD4, GPR135, CD320, RETREG2, TIAL1, ITGB5, DDX39A, TMEM115, ZNF3, CACNG1, APPL2, BASP1, C5orf15, APPBP2, LCMT1, FRG1, EFNA4, KCNQ4, GLUD2, NCOA3, CPS1-IT1, TEX261, PTGDR,
HAUS5, USP19, NEUROG3, GFRA2, SLC6A15, LETM1, CDC23, CERS2, OGG1, MKRN7P, ZBP1, NKX6-1, ANAPC1, STK24, CRYGC, RPS29, RPL30, TMEM238L, MUL1, DRG1, TAF4, HSD17B14, RNF123, TMEM186, TRMT11,
SUZ12, MROH9, DYNC1LI1, TRAF3, RAD9A, BIN3, GALK1, ANKMY1, OTUD3, ITGB3, CAPN11, PSMB1, MRPS30, DENND1B, TCTN3, P2RX3, PCF11, CIAPIN1, PPP2R5A, SYNGR3, MVB12B, CRYGA, KNL1, LIG3, C11ORF48,
MTPAP, ARL5A, PYGL, SFPQ, JADE3, TRIM33, MTMR6, BORCS8, DCTN2, CDC25B, KDSR, MAGEH1, SNRPA1, WDR59, HNRNPUL2, TSNAX, ITGAL, PLK1, YBX3, SLC25A5, COPS6, CDC123, PPP2CB, GLP2R, FBRS,
ATP5PO, POLQ, UBR7, CDCA8, METTL2B, COX8A, CHRNA6, LRRC20, MLL4, ATXN7, AKR1B1, SNRPB, TIMM9, KLHL3, SLC39A6, RTEL1, NDE1, NDC1, R3HDM1, SELENOF, MTMR9, WDR82, ABCB4, THRAP3, RPL13A,
ACAP1, CCNJ, ATXN2L, FBXL15, NIN, POLE, CUBN, TONSL, SLC4A4, RPL15, RIF1, KIF22, ARID4B, SLC9A5, ZMYM3, SAA3P, SS18L2, RPS20, DCPS, NSL1, WASHC4, REEP4, TEX264, PRNP, SYNM,
TAOK2, PPIB, BOLA1, ABCB7, SRRT, NUP188, DCAF15, PLA2G15, CCN6, MRPL23, EVX1, SP3P, TCF3, SDHB, MTDH, SLC6A6, SLC35C1, SMG6, TMEM212, ROM1, ABCD4, PDSS1, ABCA2, AKR7A2, ARHGAP19,
KCNC2, CDC20, RPS19, PGK2, ATP5F1B, WDR12, MRPL12, GPX5, DNPH1, PCIF1, XRCC1, PDLIM2, KHDRBS3, PAK1, HIF1AN, CDC25C, NCAPH, ACTN4, CDK13, PURG, ZNF771, CD81, CTNS, EHMT1, TUBB3,
LRFN4, GUCY2F, PSMG2, PAK6, WDR37, UBL4A, MTNAP1, POMT1, PANK4, EEF1G, E2F1, ABCG4, MFSD12, KIF15, RAB3GAP2, BAP1, BHLHE40, ALG8, SMPD2, R3HCC1, NMRK2, LAMA1, PCDHA3, DPAGT1, FOXO3,
LANCL2, CAPN10, SLC25A12, ETV1, POLM, KPNA2, DCAKD, RXRG, KIR2DS5, PDCD2, IGF1R, MRPL20, IGHA1, LARP4, CNOT9, HTRA2, KIF1C, EML3, DPY19L4, S100A4, NPEPL1, BLMH, EGOT, RPLP0, PRRC2A,
SIGIRR, SLC2A6, ENOPH1, HPRT1, ASF1B, EWSR1, KHK, SNX6, ZNF783, TSPAN4, PARD3, LSM14A, ROS1, SLC9A7, TOP3A, UBR5, KDM1A, PPP1CC, FHIP2B, SPCS1, PTPN12, ZDHHC18, CACNA1B, MIOS, PIK3C2G,
ZFP64, EXOG, RPS15, PLEKHH3, DDX28, TBC1D29P, WDR74, NRF1, RPLP1, MRE11, GDF15, H3-4, ENTPD2, SETD1A, UBE2S, KIFC3, FAM110D, LSM4, TRPC4AP, AFF1, PIK3R4, ABCG5, DUS2, B9D2, NOP56

Gene set: SUCNR1 knockdown 96h A549
